Set: LIPG
Organism: Homo sapiens
Source: Harmonizome dataset CM4AI KOLF21J CRISPRi Gene Perturbation Atlas
Set type: gene perturbation
Association: gene-gene perturbation associations by differential expression of gene A following perturbation of gene B
Measurement: gene expression by RNA-seq
lipase, endothelial. The protein encoded by this gene has substantial phospholipase activity and may be involved in lipoprotein metabolism and vascular biology. This protein is designated a member of the TG lipase family by its sequence and characteristic lid region which provides substrate specificity for enzymes of the TG lipase family. [provided by RefSeq, Jul 2008] (NCBI Entrez Gene Database, 9388)

Increased expression (220):
GRIN1, FLI1, TMOD4, LGALS9, PTH1R, ANGPTL3, SYNPO2L, C2CD4A, MUC5B, FOSB, INHA, CPO, MYH15, RFPL2, RSPH10B2, CHCT1, VCX3A, HNF1A, SPMIP11, DNMT3L, MS4A6E, OR52N2, OR2A25, ELFN2, ART1,
CD6, NXPE2, ANKRD30B, ADAT3, S100A5, CX3CR1, CPB2, EIF2S3B, SPATA31C2, H3C1, LPA, OCM2, PROZ, PITX2, RBP3, SMCO1, CYP4B1, KRTAP5-9, CHRNA10, DDC, MPP4, ATP1A4, PTGS1, DCST1, VN1R1,
TAS2R19, GPT, RNASE3, ANXA2R, TBATA, PRSS21, SAG, USP26, CDH5, CARD18, DNAJC5B, SRMS, GJA5, INSRR, SLC22A10, FPR2, MSX1, RS1, COX7A1, PCDHA3, PCDHA7, DSG1, PTP4A1, SLC26A4, SLC12A3,
GJD2, ABCG5, CXCL9, THRSP, MYBPC3, ASB18, FOLR3, SAA2, FETUB, FAM90A1, SKOR2, SAA4, CD160, BTC, PRELP, S100G, EXOC3L4, UROC1, CALR3, WASL-DT, SEC14L3, RGCC, KLK15, UTS2R, SDR16C5,
PRR33, FAM240C, LYL1, AGXT2, PCP2, ARMH2, TIGD3, HMGCS2, SERINC4, PEAK3, PRRT1B, IFNL4, TEX53, TEKTL1, NKX6-3, SLN, SERPINB7, KCNA7, KRT34, GCNT3, ACKR5, NLRP14, MOBP, MOG, HTR1B,
SPHKAP, TMEM31, CIMIP2B, CTSW, SLC6A20, IGLL1, CD27, CYSLTR1, LPP, NUTM2B, ADGRF1, NPAS4, LRRC74A, AQP1, FOXP3, ARGFX, AGBL4, LYZL2, IFNK, ADRA1B, ZPLD1, GBA1, POU5F2, AGR3, OR14A2,
PRRX1, FAM25C, CNTF, GARIN5B, CST9, MEIOSIN, GSTT2B, MAMDC4, CPSF4L, CCDC154, KCNK4, ENDOU, MORC1, HTR2A, GARIN1A, ELOA2, KCTD19, RHBG, TOMM40L, DDB2, OR2A14, RBM8A, PDE2A, BCAP31, RAF1,
AMY2B, SS18L1, NUP54, ACTB, CD300A, UBQLN4, DRAXIN, CDC50A, WDR27, SLC25A24, RBM23, F7, PSCA, OR56A1, UFSP1, ACRBP, BTLA, CFAP61, NBAS, NAA38, ZNF268, RAB25, FRRS1L, CCNJL, RPAP2,
CDH18, ZNF273, ADAMTSL3, ACTG2, RORA, TERF2, PTGES, INPP5E, DHRS2, PABPC4, NKRF, SLC3A1, PRNP, SOD1, CMIP, ZFAND5, RHBDD2, ANKRD23, NUP210, PHACTR4

Decreased expression (119):
- PCDH20 (protocadherin 20)
- PI15 (peptidase inhibitor 15)
- PFKFB1 (6-phosphofructo-2-kinase/fructose-2,6-biphosphatase 1)
- PAX5 (paired box 5)
- UGT1A8 (UDP glucuronosyltransferase family 1 member A8)
- TMEM150B (transmembrane protein 150B)
- PGAM2 (phosphoglycerate mutase 2)
- PCDHGB1 (protocadherin gamma subfamily B, 1)
- CHRND (cholinergic receptor nicotinic delta subunit)
- ERICH6 (glutamate rich 6)
- C17orf107 (chromosome 17 open reading frame 107)
- TUBB8 (tubulin beta 8 class VIII)
- ITIH6 (inter-alpha-trypsin inhibitor heavy chain family member 6)
- PSORS1C2 (psoriasis susceptibility 1 candidate 2)
- GGN (gametogenetin)
- SERPINC1 (serpin family C member 1)
- IKZF3 (IKAROS family zinc finger 3)
- SHISA3 (shisa family member 3)
- SLC37A2 (solute carrier family 37 member 2)
- SLX1A (structure-specific endonuclease subunit SLX1A)
- LRRIQ4 (leucine rich repeats and IQ motif containing 4)
- FGF16 (fibroblast growth factor 16)
- UPB1 (beta-ureidopropionase 1)
- KCNF1 (potassium voltage-gated channel modifier subfamily F member 1)
- VIT (vitrin)
- MYEOV (myeloma overexpressed)
- LEKR1 (leucine, glutamate and lysine rich 1)
- OCM (oncomodulin)
- LRRC3 (leucine rich repeat containing 3)
- GATA3 (GATA binding protein 3)
- CTSF (cathepsin F)
- TMPRSS6 (transmembrane serine protease 6)
- DUSP9 (dual specificity phosphatase 9)
- LY6G6D (lymphocyte antigen 6 family member G6D)
- SPDYE10 (speedy/RINGO cell cycle regulator family member E10)
- ADCY4 (adenylate cyclase 4)
- MAP3K4-AS1 (MAP3K4 antisense RNA 1)
- LRRC73 (leucine rich repeat containing 73)
- UPK1A (uroplakin 1A)
- SUMO4 (small ubiquitin like modifier 4)
- KLK8 (kallikrein related peptidase 8)
- KLK6 (kallikrein related peptidase 6)
- FAM186B (family with sequence similarity 186 member B)
- DNAAF19 (dynein axonemal assembly factor 19)
- PCDHGA5 (protocadherin gamma subfamily A, 5)
- FAM107B (family with sequence similarity 107 member B)
- LIPG (lipase G, endothelial type)
- SMPDL3A (sphingomyelin phosphodiesterase acid like 3A)
- ZNF527 (zinc finger protein 527)
- PTGIS (prostaglandin I2 synthase)
- GVQW3 (GVQW motif containing 3)
- WNT5A (Wnt family member 5A)
- TGFA (transforming growth factor alpha)
- NBPF9 (NBPF member 9)
- HAUS3 (HAUS augmin like complex subunit 3)
- EXO1 (exonuclease 1)
- IFI27L2 (interferon alpha inducible protein 27 like 2)
- ETS1 (ETS proto-oncogene 1, transcription factor)
- XRN2 (5'-3' exoribonuclease 2)
- IFITM3 (interferon induced transmembrane protein 3)
- AP5S1 (adaptor related protein complex 5 subunit sigma 1)
- IL4R (interleukin 4 receptor)
- ERCC4 (ERCC excision repair 4, endonuclease catalytic subunit)
- ABHD4 (abhydrolase domain containing 4, N-acyl phospholipase B)
- PMP22 (peripheral myelin protein 22)
- TNC (tenascin C)
- APP-DT (APP divergent transcript)
- BRAF (B-Raf proto-oncogene, serine/threonine kinase)
- PKP3 (plakophilin 3)
- ARHGAP9 (Rho GTPase activating protein 9)
- SPEF2 (sperm flagellar and cilia associated 2)
- TNFAIP3 (TNF alpha induced protein 3)
- TMEM255A (transmembrane protein 255A)
- APBA2 (amyloid beta precursor protein binding family A member 2)
- UNC5D (unc-5 netrin receptor D)
- CNOT8 (CCR4-NOT transcription complex subunit 8)
- PBXIP1 (PBX homeobox interacting protein 1)
- ZNF792 (zinc finger protein 792)
- SPDYE2B (speedy/RINGO cell cycle regulator family member E2B)
- GTF2A1L (general transcription factor IIA subunit 1 like)
- KCTD20 (potassium channel tetramerization domain containing 20)
- OAZ3 (ornithine decarboxylase antizyme 3)
- CLCN3 (Cl-/H+ antiporter 3)
- AIF1L (allograft inflammatory factor 1 like)
- PRPF8 (pre-mRNA processing factor 8)
- CFAP90 (cilia and flagella associated protein 90)
- SRRM4 (serine/arginine repetitive matrix 4)
- CYB5R3 (cytochrome b5 reductase 3)
- LY75 (lymphocyte antigen 75)
- MAGEE1 (MAGE family member E1)
- PTP4A2 (protein tyrosine phosphatase 4A2)
- DNAH7 (dynein axonemal heavy chain 7)
- RPL7A (ribosomal protein L7a)
- SNAP29 (synaptosome associated protein 29)
- TRMT11 (tRNA methyltransferase 11)
- RAB27A (RAB27A, member RAS oncogene family)
- IL17RA (interleukin 17 receptor A)
- TAMM41 (TAM41 mitochondrial translocator assembly and maintenance homolog)
- CDA (cytidine deaminase)
- ADGRG2 (adhesion G protein-coupled receptor G2)
- VPS26C (VPS26 endosomal protein sorting factor C)
- GNAI3 (G protein subunit alpha i3)
- LONP1 (lon peptidase 1, mitochondrial)
- MSH3 (mutS homolog 3)
- ANO1 (anoctamin 1)
- MYLK4 (myosin light chain kinase family member 4)
- ARL11 (ARF like GTPase 11)
- MAP7 (microtubule associated protein 7)
- FRA10AC1 (FRA10A associated CGG repeat 1)
- PHF14 (PHD finger protein 14)
- PHACTR1 (phosphatase and actin regulator 1)
- INSL6 (insulin like 6)
- UQCRHL (ubiquinol-cytochrome c reductase hinge protein like)
- TMSB15C (thymosin beta 15C)
- MOB3C (MOB kinase activator 3C)
- OSBP2 (oxysterol binding protein 2)
- SERP2 (stress associated endoplasmic reticulum protein family member 2)
- ATF7IP2 (activating transcription factor 7 interacting protein 2)
- CHPF (chondroitin polymerizing factor)
